# diffuse large B-cell lymphoma DOID-0050745 mouse GSE6136 sample 684

Organism: Mus musculus
Source: Enrichr library Disease Perturbations from GEO
Set type: genes differentially expressed in disease samples or models against controls
Resource: http://www.ncbi.nlm.nih.gov/geo/

Up-regulated or higher (160):
1110059E24Rik, 6820431F20Rik, Actb, Actg1, Ahsp, Alas2, Anxa1, Apoe, Aqp1, AU020206, AW112010, AW549877, B2m, Blk, Blnk, Bnip3l, Bsg, Btg1, Ca2, Camp, Cd19, Cd22, Cd24a, Cd37, Cd52,
Cd74, Cd79a, Cd79b, Chil3, Coro1a, Csde1, Csprs, Ctsb, Cyrib, Ddx3y, Cr2, Eef1a1, Eif2s3y, Eif3f, Eif4a2, Fech, Fth1, Ftl1, Gapdh, Gm16374, Gm19579, Gm3579, Gm4076, Gm5526, Gm5805,
GM6453, Gm8225, Gpx1, Gypa, H2-Aa, H2-Ab1, H2-DMb2, H2-Ea, H2bc13, Hba-a2, Hbb-b1, Hbb-b2, Hmbs, Hp, Icosl, Ifitm6, Igh-VJ558, Ighg, Ighg1, Ighg2b, Ighg3, Ighm, Igkj1, Igkv12-46, Igkv15-103,
Igkv4-55, Igkv4-72, Igkv6-15, Igkv6-20, Igkv6-25, Igkv8-30, Iglv1, Il1b, Jchain, Lcn2, Lilrb4a, LOC100503721, LOC433053, Lpxn, Ltf, Ly6c1, Ly86, Lyz1, Lyz2, Malat1, Ms4a1, Msrb1, Mylip, Neat1, Ngp,
Ogt, Pds5a, Pglyrp1, Phxr4, Pisd, Pisd-ps3, Plac8, Ppia, Prdx2, Prkcb, Rac2, Rack1, Rpl10, Rpl17-ps9, Rpl26, Rpl27a, Rpl3, Rpl34, Rpl37a, Rpl6, Rpl7, Rpl9, Rplp0, Rplp1, Rplp2,
Rps14, Rps15a, Rps2, Rps24, Rps27, Rps29, Rps3a1, Rps4x, Rps5, Rps6-ps2, Rps6-ps4, Rsad2, Rsrp1, S100a8, S100a9, Serinc3, Sh3bgrl, Shisa5, Slc25a37, Slc4a1, Slpi, Snord47, Syk, Tfrc, Tmcc2,
Tmsb4x, Tpt1, Trp53inp1, Txndc5, Txnip, Uba52, Unc93b1, Wfdc21, Xbp1, Xpo7

Down-regulated or lower (440):
Rpl36, Eef2, Hspe1, Selplg, Laptm4a, S100a10, Psap, Hprt1, Lat, Ywhaz, Zfp526, Limd2, Cct5, Atp5pf, Nedd8, Atp5f1d, Clint1, Oaz1, Psmb4, Eif4a3, Uba2, Hnrnpf, Gm2710, Lck, Rps10,
Tomm20, Sem1, Xlr4c, Rpl35a, Cdk2ap1, Pmaip1, Psmb6, Stat1, Slc38a2, Mycbp2, Actr2, Fh1, Klf6, Rps6ka1, Rpl35, Rpl22, Rpl7a, Rilpl2, Pnrc1, Rpsa, Ywhab, H1f2, Gimap1, Hnrnpd, Grn,
Trav9d-3, Use1, Dusp1, Vbp1, Set, Adh5, GM19558, Lsp1, Selenof, Serbp1, Nme2, Taldo1, Sdhb, Klf2, Magoh, Esd, Sat1, Jund, Fbl, Tra2b, Wasf2, Arpc5, Xist, Retreg1, Gm6402,
Ndufa13, Myl12b, Chmp5, Lgals1, Hspd1, Bcl11b, Atp1b3, Laptm5, Gm6788, Immp1l, Fosb, Park7, Elf1, Eif3h, Cct7, Rpl31-ps12, Rbbp7, Ndufb7, Cdt1, Dgka, Myl12a, Rps27rt, Selenot, Polr2b, Smarcd2,
H2ac23, Ptpn18, H2-Q7, Cd2, Adgre5, Calm2, H2-T23, Tmed9, Rap1b, Ifi30, Ezr, Saraf, Ndufa1, LOC100503055, Chchd2l2, Atp5f1a, Srp14, Cd1d1, Snx3, Snrpe, Hnrnpk, Gm10335, Ier5, Ddx17, Oser1,
Cd28, Hsp90ab1, Psmb7, Cd53, Plcl2, Arpc5l, Hmgb1, Cct6a, Tuba1a, Napsa, Oat, AY036118, Junb, Prpf8, Ywhah, Nedd9, Atp5pd, Acp5, Ctse, Rpl27, BC094435, Clic1, Ppm1g, Selenok, Eif2s3x,
Psme1, Cox6b1, Gm19980, Gimap4, Psme2, Msn, Tkt, Rhoh, Sap18b, Cct2, Gm12508, Nono, Ddx54, Psmb9, Gm12481, Clta, Rps11, Fis1, Hnrnpa3, Anp32b, Tcf7, Cap1, Snrpd2, Zfp622, Cxcr4,
Ctsz, Mbnl1, Fbxw11, Uqcrh, Rtraf, Smim14, Kpnb1, LOC381765, Sh3kbp1, Qdpr, Hint1, Ccl5, C1qbp, Paip2, Rpl28, Evl, Capg, Psma4, Ccl3, Hnrnpu, Capza1, Tgtp1, Srsf5, Ms4a4c, LOC100504949,
Ptma, Lamtor1, Pebp1, Ptprc, Rgs1, Gmfg, Tgif1, Cfl1, Cd40, Impdh2, Rps3, Gm10269, Hspa5, Atp5f1e, Cox7a2l, Ppp1cc, Dusp2, Ablim1, Hspa8, Cdc42se2, Swi5, Mcl1, Bcap31, Fau, Pfdn5,
Rhob, Atp5me, Rasa3, Arf6, Arhgef3, Eif3c, Mdh2, Rps12, Hnrnpab, Gdi2, Vdac2, Nfkbia, Ppp1r15a, Emg1, Cd83, Gpbp1, Smc4, Btg2, Hspa1b, Atp5mf, Arl6ip5, Cyba, Nr4a1, Rpl23a, Egr2,
Psenen, Gm12191, Rpl18, Nop53, Ets1, Gm10709, Tcra, Dhx15, Morf4l2, Myl6, Dnajc9, Ndufv2, Ldha, Gm10221, Tpm4, Ctsc, Rpa1, Crlf2, Scp2, Rpl22l1, Hmgn1, Rps18-ps6, Tnfrsf13b, E430024C06RIK, Ybx1,
Nap1l1, Jun, Morf4l1, Cops9, Higd2a, Eif1, Uqcrfs1, Cd3g, Fam43a, Eef1g, Rpl17-ps10, Atp5mj, Ndufb11, Ly6d, Rnaset2a, Snx17, Rpl19, Taf9-ps, Rpl37rt, Sub1, Arhgdib, Cox6c, Myc, Itgb7, Cbfb,
Tnfaip3, Actr3, GM19420, Fos, Eif3e, Dnajb9, Serf2, Gm13363, Cytip, Nudt21, Emp3, Rpl11, U2af1, Fam107b, Selenoh, Cmpk1, H2-Q6, Rps26, H2-K1, Selenop, Slc25a5, Arpc3, LOC665506, Serp1, Paics,
Rpl14, Cox7a2, Cycs, Rps21, Pomp, Atp6ap2, Atp5mc3, Ahcy, Cox4i1, GM20253, Satb1, Ephx1, Ndufa6, Egr1, Lamp1, Sumo1, Sell, Psmd14, Dnajb1, Ran, Rpl36a, Rpl36al, Ppp2r1a, Rps15, Il2rg, Hsp90aa1,
Slfn2, Eef1d, Ndufa2, Rpl14-ps1, Nme1, Sorl1, Eef1b2, Ltb, Zfp36, Ier2, Nfkb1, H2-M3, Ripor2, Sbk1, Rgs2, Calm1, Cox6a1, Tob1, Il7r, Rbm15, Prkar1a, Ppp2ca, Rps8, H3f3b, Pdcd4,
Tspan13, Psmb8, Nsa2, Psmb10, Ubc, Crlf3, RAB1, Uqcrb, Ppib, Rpl4, Vim, Rps25, Ms4a6b, Pcbp1, Erdr1x, Ifi27l2a, Ptp4a2, Eif3d, Rpl24, Tbca, Cnp, Ddx3x, Psma2, Uqcrc2, Dazap2,
Cox5a, Npm1, Gzma, Rtn4, Mrfap1, Rpl8, Irf1, Glud1, Mrpl39, Tuba1b, Npc2, Iqgap1, Spib, Rassf5, Dgkz, Ccr7, Chchd2, Cd5, Tuba4a, Psmc2, Rbm17, Sptssa, Hexim1, Klf4, Psma3,
Atp5f1c, Stk17b, Ptges3, Psma5, Gsn, Gimap6, Fermt3, Hspa1a, Snrpg, Cbx4, Pdia3, Eif3k, Ik, Cd3d

Study: GSE6136
